Set: Genes Up-Regulated In Influence Of Spt4 Deletion On Expression In Yeasts (Biological Repeat 2) GSE33497
Species: Homo sapiens
Database: Enrichr library HDSigDB Human 2021
Study: GSE33497
Set type: gene signatures collected for Huntington's disease research
Resource: https://www.hdinhd.org/

Genes (252):
GPT, CRY2, VPS13A, DMAP1, SLC47A2, ACOD1, SLC25A16, WIPI1, ACOT8, HAAO, STX12, PFKFB3, DNAJA3, VDAC1, YME1L1, BCAT1, USP46, ABCC12, PEMT, DCPH1, HSPA9, SLC5A5, GRHPR, H2BC1, DDI1,
SLC16A3, PSMD9, GSK3B, UQCRFS1P1, SLC16A7, SLC16A10, ZNF841, AP2S1, SLC26A11, CRAT, MAEA, ENO2, ATG2B, USP14, HAGH, EDF1, YIPF6, GSK3A, PM20D1, FAF1, PGLS, NFYA, LPIN3, COX19, SDS,
FBP2, SLC47A1, PLS1, PPP6R3, PLS3, HSPE1, ELOVL3, HSP90AA4P, HSPA2, TRIP13, SLC25A28, DDX46, HORMAD2, FAF2, HSPA8, UBE2D1, HSP90AB1, ENO1, METTL3, PTRH1, CHMP1B, IDO1, PFKFB1, SLC16A12, ESD,
UQCR10, PPME1, IDH3A, CRLS1, ING4, PFKFB4, HMCES, MYO1E, COX6A1, PIP4K2C, DDX3X, ADSS2, LCLAT1, SLC16A13, CDC25A, LCP1, UQCRFS1, ATG3, PDPK2P, SNW1, TANGO2, IDO2, ZNF267, GAPDH, PEX5L,
PIP5K1A, RAD54L, MED31, SF1, DDI2, ABHD3, SORD, RRM1, PRELID3B, FBP1, DLD, MAN2C1, MOB1B, PSMB4, HK1, USP12, SLC25A37, SLC2A14, VPS13C, COX15, VDAC3, NPC1, HSPA1B, PIGC, GPT2,
UQCRB, BCAT2, ABHD5, ELOVL6, PEX5, HACL1, MRS2, GORASP2, PPID, TCP11L2, STRN4, PISD, GALE, HAGHL, ZNF836, SLC66A1, HSP90AB3P, CHAC2, GDPD3, NDC80, ABCC5, BLM, TCP11L1, PFKFB2, SLC16A6,
TAMM41, MOB1A, ADCK2, H2BC13, TCP11X2, QPRT, PDPK1, GCK, SDHAF3, SLC3A1, GPATCH11, ABHD1, SDHC, MPC1, LUC7L, TTC39A, ZFAND1, SLC16A11, SLC16A5, PRKAR2B, NUS1, PRKAR1B, DRAP1, SRR, SLC36A1,
STX7, HECTD2, CPT2, ATG9B, TTC39C, GAPDHS, GALT, COX6A2, COQ9, FECH, LCMT1, BCKDK, PRELID3A, GYS2, PEX3, ATG9A, STX18, YTHDF2, H2BC5, RAD51, SDHA, MYO1F, GYS1, GDPD1, ING3,
LPGAT1, ATIC, ACBD7, HORMAD1, SLC35G1, H2BW1, SDHAF2, NUDT5, HSPA1A, CHAT, SDSL, VDAC2, PCSK9, SRXN1, CHAC1, PRKAR2A, DBI, ADSS1, NAE1, AKR1A1, NPC1L1, TCP11, CILK1, SLC2A13, DDX3Y,
ABCB10, HSP90AA1, AGPAT3, PEX2, SGK2, SLC2A3, ABHD4, AMMECR1L, G6PD, SF3B4, VAMP7, TRAPPC4, CTDNEP1, PTPA, RBX1, ACTR8, ING5, FDFT1, HSPA1L, SLC16A2, COQ4, AQP3, LUC7L2, WDR45B, AMMECR1,
MINPP1, H2BC11
